# CRCGN013_HEPG2_24H:D19

Organism: Homo sapiens
Source: Harmonizome dataset Carcinogenome Chemical Perturbation Carcinogenicity Signatures
Set type: small molecule perturbation
Association: gene-small molecule perturbation associations by differential expression of gene following small molecule perturbation
Measurement: gene expression by L1000 assay

trichlorofluoromethane 40.0 um perturbation at 24 h in HEPG2 (Carcinogenome)

Increased expression (26):
- CDPF1 (cysteine rich DPF motif domain containing 1)
- ABCC5 (ATP binding cassette subfamily C member 5)
- CHN1 (chimerin 1)
- GFOD1 (Gfo/Idh/MocA-like oxidoreductase domain containing 1)
- MAMLD1 (mastermind like domain containing 1)
- ANO1 (anoctamin 1)
- SIRT3 (sirtuin 3)
- PEX11A (peroxisomal biogenesis factor 11 alpha)
- NOSIP (nitric oxide synthase interacting protein)
- GRWD1 (glutamate rich WD repeat containing 1)
- P4HTM (prolyl 4-hydroxylase, transmembrane)
- PLS1 (plastin 1)
- NOTCH1 (notch receptor 1)
- MOK (MOK protein kinase)
- DNAJB2 (DnaJ heat shock protein family (Hsp40) member B2)
- LPAR2 (lysophosphatidic acid receptor 2)
- STK10 (serine/threonine kinase 10)
- FPGS (folylpolyglutamate synthase)
- CEP57 (centrosomal protein 57)
- ZNF589 (zinc finger protein 589)
- MAST2 (microtubule associated serine/threonine kinase 2)
- DYNLT3 (dynein light chain Tctex-type 3)
- EPHA3 (EPH receptor A3)
- CCDC85B (coiled-coil domain containing 85B)
- EXOSC4 (exosome component 4)
- EGF (epidermal growth factor)

Decreased expression (25):
ZNF586 SLC7A5 GNAS VAT1 ANKRD10 HMGCS1 CASP7 PKIG ADI1 RGS2 ST6GALNAC2 ZNF134 CHMP4B CDC20 PTPRK RNF167 TLR4 IARS2 TCERG1 SLC35F2 CCDC86 RFC2 FOXN2 HMG20B HEBP2
